# Tp53 Pathogenesis Dilated Lamin GSE123916 1

Organism: Mus musculus
Source: Enrichr library RNAseq Automatic GEO Signatures Mouse
Set type: genes differentially expressed between conditions of a GEO RNA-seq study

Up-regulated or higher (250):
Abca9, Actn1, Adam9, Adamts8, Adcy7, Adgre1, Aebp1, Aen, Ahi1, Aldh1a2, Ankrd1, Anxa1, Anxa5, Arhgap30, Arid5a, Arid5b, Asns, Astn2, Atf3, Atp10d, Atp13a3, Atp6v0e2, Atp7a, B4galt5, Bend4,
Bgn, Cadm1, Capg, Ccn2, Cd14, Cd63, Cd68, Cd84, Cdkn1a, Cilp, Ckap4, Cldn5, Clec4n, Col14a1, Col16a1, Col1a1, Col1a2, Col26a1, Col3a1, Col5a2, Col6a1, Col6a2, Col8a1, Cotl1, Creb3l2,
Ctsk, Ctss, Ctsz, Cxcl16, Cybb, Cyth4, Dab2, Dbn1, Dcn, Ddit3, Dock2, Dsel, Dynll1, Eda2r, Efemp2, Egr2, Eif1a, Emilin1, Emp1, Endod1, Eno1b, Enpp1, Ereg, Errfi1, Etv5,
F2r, Fam107b, Fam114a1, Fat1, Fbln2, Fbn2, Fcgr3, Fcrl2, Fgl2, Fhl1, Fn1, Foxs1, Fstl1, Fstl3, Ftl1, Gas2l3, Gas7, Gdf15, Gm5898, Gnl3, Golm1, Gpr153, H2-T23, Hbegf, Hectd2,
Hexb, Hmox1, Hspb1, Ier5, Igf1, Il1rn, Il4ra, Iqgap1, Itga5, Itgam, Itgav, Itih5, Kctd11, Klf6, Lgals3, Lgmn, Lhfpl2, Lilrb4a, Lipa, Litaf, Lmna, Lonrf3, Loxl2, Lpar1, Lum,
Lyz2, Map1b, Medag, Meox1, Mex3c, Mfap2, Mfap5, Mgam, Mgp, Mical2, Mmp14, Mob3a, Morf4l2, Mpeg1, Mrc1, Mrc2, Ms4a6d, Ms4a7, Msr1, Mt2, Mthfd2, Mybl1, Myl9, Myo5a, Myof,
Nars1, Ncapg2, Nckap1l, Nfil3, Nfkbiz, Nmrk2, Myc, Nppa, Nppb, Nr4a3, Nuak1, Oaf, Olfml3, Osmr, Ostc, P4ha1, P4hb, Parm1, Parvg, Pcolce, Pla1a, Pla2g4a, Plcg2, Plcxd2, Plek,
Plk2, Pon2, Postn, Ppp1r15a, Prr14l, Cap1, Ptger4, Ptgfrn, Ptprf, Pwwp3b, Pmp22, Qsox1, Rab15, Rac2, Rasl11b, Rassf1, Rbp1, Rbpj-ps3, Rcan1, Rcn3, Rnd3, Rpl34-ps1, Rps2-ps13, Rrp12, Rtn4,
S100a10, S100a6, Sbno2, Scml4, Sdc1, Sdc2, Sdc4, Septin11, Serpine1, Serpine2, Sgpl1, Sh3pxd2b, Sirpa, Skil, Slc39a6, Slc7a5, Lat2, Soat1, Srpx, Srsf3-ps, Stt3a, Sulf1, Tent5a, Tent5b, Tgfb3,
Tgfbr1, Thbs1, Timp1, Tlr13, Tlr4, Tmem176a, Tmem183a, Tmem43, Tnc, Tnfrsf12a, Lcp1, Tril, Trim47, Trp53inp1, Txndc5, Tyrobp, Ubash3b, Ucp2, Vcan, Vim, Vmp1, Wdr75, Zfp568, Zfp81, Zfp948

Down-regulated or lower (250):
A530016L24Rik Aasdh Abcd3 Abhd18 Ablim1 Acad11 Acad12 Acot11 Acot7 Acsf3 Acsl1 Acss1 Adhfe1 Adk Adss1 Afg1l Agtr1a Akr1b10 Aldh4a1 Aldh5a1 Angpt1 Ank1 Antxr2 Arhgap26 Art5
As3mt Asb14 Asb2 Asb8 Atpaf1 Auh Bche Bckdhb Ca14 Cacna1c Cacnb2 Cbr4 Ccdc141 Cep85 Chchd7 Cish Ckmt2 Clasp1 Clpx Cluh Cmya5 Cog5 Coq10a Coq2 Coq3
Coq7 Corin Cox10 Csdc2 Cul9 D2hgdh D3Ertd751e Dbt Dcaf11 Dcun1d2 Ddo Ddt Dgat2 Dhrs11 Dnajc28 Dpyd Drc8 Dsg2 Dusp18 Echdc3 Eno1 Esrrb Etfa Etfdh Etl4
Fastk Fbxo31 Fbxw7 Fhl2 Fhod3 Fitm2 Fn3k Fndc5 Frmd5 Fry Fyco1 Galm Gcdh Glo1-ps Gm14117 Gm31663 Gm8113 Gmnn Got1 Gpd1l Gpr22 Grb14 Grm1 Grsf1 Gstm1
Gstm2 Gys1 H2-T10 Hadh Hagh Hdac11 Hibadh Hibch Hmgn2 Homer2 Hopx Hsd17b4 Idh2 Ift81 Inpp4b Intu Isoc2a Ivd Kcnj11 Klf15 Klhdc1 Klhdc8a Klhl21 Krt222 Lamb3
Lbh Lclat1 Ldb3 Ldhd Lgals4 Lgr6 Lmo7 Lnx1 Lpin1 Lrrc14b Lrtm1 Ltbp1 Lysmd4 Magix Map7 Mavs Mccc2 Meak7 Mfn1 Miga2 Mims1 Mitf Mlycd Mmab Mmut
Mrpl18 Mrpl39 Mrpl41 Mrps35 Msrb1 Msrb2 Mterf2 Mtfp1 Mtif2 Mtus2 Myh6 Myocd Myzap Ndufs1 Nipal3 Nmnat3 Nnt Nqo2 Nudt12 Nudt7 Osbp2 Oxld1 Pacsin2 Pcca Pcnt
Pcp4l1 Pde1c Pde4d Perm1 Pex6 Pfkfb1 Phyhd1 Plekhb2 Plin3 Plin5 Pln Pnpla2 Ppa2 Ppara Ppif Ppil1 Ppip5k2 Ppm1k Ppp1r14c Pptc7 Prepl Ptcd2 Pxmp2 Qrsl1 Rab12
Rbfox1 Rbm24 Rcsd1 Rmnd1 Rnf207 Rpl30 Rpl34 Rps2 Rxrg Ryr2 Schip1 Selenbp1 Sgcb Sirt5 Slc25a16 Slc25a19 Slc25a34 Slc27a1 Slc2a4 Slc41a3 Smim19 Sorcs2 Stard7 Strit1 Sybu
Synpo2 Syt7 Tacc2 Tango2 Tbc1d4 Tcea3 Tcp11l2 Thra Tmem143 Tmem25 Tmem70 Tnfaip8 Tnni3k Trim54 Trim7 Trmt2b Trmt5 Ttll1 Txlnb Vwa8 Whrn Wnk2 Yipf7 Zfp799 Zfyve21

Study: GSE123916
